Ifosfamide-17 mg/kg in Saline-Rat-Bone marrow-0.25d
Rattus norvegicus, Enrichr library DrugMatrix

Set type: genes differentially expressed in rat or human cells and tissues after a compound
Resource: https://ntp.niehs.nih.gov/drugmatrix/

Up-regulated or higher (285):
Cdr2 Slu7 Ndel1 Ccl6 Sec11a Fmnl3 Ccna2 Btbd1 Pdcd6ip Ddx6 Med1 Pecr Eif5b-ps1 Zfx Cd74 Ppp2r2c Tmed9 Kcna2 Uba2 Ssr2 Arl8b Ypel4 Arf4 Gtf2h5 Dido1
Diaph1 Marchf6 Rpl23 Oas1k Hnrnpm Rps7-ps20 Hipk1 Asns Nlgn2 Ncapd2 Wbp2 Fam111a Dek Snrpel1 Mdh2 Acta2 C17h6orf62-ps1 Ybx3 Npy Cd44 Hmga2 H2ax Atp5mc2 Stt3b H2az2
Rpl29 Uqcrh Churc1 Zfp638 Son C1qc Clcn1 Rere Ctnnal1 Phf2 Pias1 Fech Lypla2 Haus4 Cd37 Prkdc Npm1 Sqor Pgm2l1 Glod5 Cs Ndufv2 Prkar2a Ptcd3 Supt16h
Tnfsf13 Mki67 Lgals3bp Msl1 Ufsp2 Tmcc2 Tsc22d1 Pip4k2a Sdcbp Cxxc5 Tubb4b Vps51 Top1 Sdf4 Rmdn3 Fth1 Mmp9 Hp Mdc1 Prpf38b Sec11c Hspe1 Arhgap11a LOC690109 Mpst
Rab8b Gpsm2 Rbm25 Nek3 Prg2 Rnf10 Hmox1 Ankrd13c Gins1 Alox15 Tfrc Nedd4 Memo1 Zfp36l2 Nipsnap3a Eif3a Cox5a Cdkn2c RBMXRT Tardbp Popdc2 Rab5if Arhgap27 Os9 Faap24
Lyl1 Dock8 Akt2 Slc40a1 Rhog Rpia Espl1 Eri1 Lyz2 Nop10 Uqcrc2 Amfr Gclm Hspa5 Tceal8 Ptpn11 Parp2 Pnp RGD1564906 Nop53 Rps19 Acaa2 Tacr1 Mrfap1 Dnajc9
Sltm Bcas2 Fam174a Snrnp200 Rdm1 Zfp598 Hmgn1 Ranbp9 Rps15 Pck2 Nptxr Notch2 Mrps35 Gpnmb Snrnp27 Serbp1 Rps5 Nedd4l Lsm12 Mybl2 Myh9 Ldhal1 Baat Hopx Zfp36l1
Rack1 Srgn Ttyh3 Plac8 Ndufb10 Tln1 Cyb5a Urod Gmfg Pcna Rps20 Secisbp2l Ceacam1 Cic Cfl1 Arhgdib Papola Txn1 Dennd5a Hmgb1 Pon2 Vdr Ewsr1 Anxa1 Igfbp5
Pcbp1 Srsf11 Net1 Furin Fam117a Esr2 Prr13 Tsc22d4 Dstn Zmynd8 Rad23b Tk1 Ppp1r9b Copb2 Hrg Atp5f1c Cdca4 Cd53 Mcm5 Atp5mf Cenpt Zfhx4 Rnf130 Sh3bgrl3 Hmbs
Acd Tagln2 Dusp7 Atp5f1d Ssna1 Mrpl43 Nfe2 Ethe1 Usp7 Snx5 Rnasek Pabir1 Gclc Uhrf2 Galnt2 Tuba1b Dot1l Pgk1 Ep300 Cept1 Hnrnpf Gypc Prlr Arf5 Cert1
Atp2b1 Polr2f Lcp1 Nxt1 Cks2 Farsb Ubr4 Incenp Taf4 Vdac3 Lgals3 Mthfd2 Stk10 Snx3 Mgst1 Llph-ps1 Vim Trappc10 Adora3 Tmod1 Rpsa Esd Bri3 Qki Lamtor2
Rpl10 Ca2 Ywhah Mier1 Clta Selenof Tacc3 Mrpl18 Atp6ap2 Ghdc

Down-regulated or lower (315):
Abcb10, Abcb6, Abtb1, Acp5, Actl6a, Adam10, Adam15, Adprs, Adra2b, Akr1a1, Alas2, Alox5ap, Alpk3, Anapc11, Anapc2, Ap2m1, Arap1, ARD1, Arhgap45, Arid2, Arl4a, Arl5c, Arpc1a, Arrb2, Atg101,
Atg16l1, Atp1a3, Atp5f1a, Atp5mc3, Atp6v0b, Atp6v1c1, Atp6v1h, Axin1, B3GNT1, Bach1, Baz1b, Bloc1s2, Bnip3l, Brd7, Brpf1, Btf3, Bzw1, C20h6orf136, Calm3, Carhsp1, Cavin2, Cc2d1b, Ccz1, Cdca8, Cdv3l1,
Cfap141, Cggbp1, Cisd1, Clk4, Clybl, Cndp1, Cnot8, Cnp, Col10a1, Col1a1, Col9a2, Cops4, Cops9, Coro1b, Cotl1, Cox14, Cox7a2l, Csde1, Ctbp1, Cxhxorf38, Cyb561a3, Dctpp1, Ddx27, Deaf1, Dennd4b,
Dhrs1, Dhrs11, Dmac1, Dohh, Dpp7, Dusp2, Echdc2, Eef1b2, Eif2s1, Eif5, Emc3, Emc6, Emg1, Erp29, Etf1, Exoc3l4, Fam120a, Fbxo9, Fcf1, Fcna, Fcnb, Fermt3, Fgl2, Flna, Gadd45a,
Gata1, Gda, Ggh, Git2, Glul, Gnb1, Golga7, Gpc1, Grn, Gss, Gsta2, Gstp1, Gusb, H1f0, Habp4, Hal, Hbs1l, Hip1r, Hmgb2, Hmgb2l1, Hmgn3, Ibsp, Il16, Inhbe, Ints13,
Isca1, Itm2c, Itpa, Kansl2, Katnbl1, Kcnn4, Kel, Khk, Kifc1, Kmt2b, Kntc1, Lamtor1, Lbr, Ldha, Lig4, Limd2, LOC682398, LOC685548, Lrba, Lrrc42, Lsm8, Lsp1, Lyar, Mag, Manbal,
Map2k5, Mat2b, Mbd3, Mesd, Mpp1, Mrpl28, Mrps33, Mtarc2, Nap1l4, Naxe, Ncoa3, Ndufb8, Nedd8, Nkg7, Npc2, Nsa2, Nsun2, Nudt16l1, Nudt21, Nup210, Odc1, Or7a38e, Orm1, Osbp, Ostf1,
Otud3, Padi3, Papss1, Pcolce, Pcsk7, Pgap6, Phb2, Pik3cd, Pip5k1c, Pkib, Pklr, Plbd1, Pld2, Pmvk, Polr2g, Ppie, Ppp1ca, Ppp1cc, Ppp1r21, Prcp, Prdx2, Prelid1, Prf1, Prkag1, Prph,
Prps1, Prpsap2, Psmb10, Psmb3, Psmb7, Psmc2, Psmc4, Psmd13, Psme1, Psme4, Ptp4a3, Ptpa, Puf60, Rab11a, Rabl6, Rai14, Rapsn, Rasa3, Rassf5, Rbbp7, Rexo2, RGD1561181, RGD1563521, Rgr, Rhoc,
Rmnd5a, Rnpep, Rnps1, Rpl12, Rpl21, Rpl32, Rpl39, Rpl6, Rps10, Rps11, Rps17, Rps3a, Rps6, Rsad2, S100a4, S100a9, Sae1, Samm50, Sdhb, Septin1, Septin2, Septin5, Serp1, Serpina3m, Sert1,
Setd1a, Sf3b2, Sike1, Sirt7, Skap2, Slc14a1, Slc16a1, Slc4a1, Slc66a2, Slc6a18, Slc7a7, Slpi, Smad5, Smco4, Sparc, Spc24, Spp1, Srd5a3, Srsf5, Stk38, Stmn1, Stx1b, Sumo3, Swi5, Syk,
Tbca, Tgfbr1, Thpol1, Tle5, Tmem256, Tmem50a, Tmpo, Tnc, Tnfsf12, Tnpo3, Tor1aip1, Tpm4, Tprg1l, Tpsb2, Tpt1, Triobp, Trnt1, Tusc3, Tyrobp, Ube2f, Ube2z, Ubl4a, Ubqln4, Ubxn6, Unc119,
Use1, Uso1, Usp3, Vdac2, Vps36, Vsir, Wipf1, Wtap, Ypel3, Ywhag, Zc4h2, Zcchc10, Zeb1, Zfand6, Zranb3
